Gene set: MGS767 Murine age12wk quad high fat diet v WT GSE8524
Species: Mus musculus
Database: Enrichr library SysMyo Muscle Gene Sets
Study: GSE8524
Set type: genes differentially expressed in disease samples or models against controls
Resource: http://sys-myo.rhcloud.com/

Up-regulated or higher (186):
0610009L18Rik, A330094K24Rik, Acaa2, Acadm, Acadvl, Acat1, Acot1, Actn2, Adprhl1, Afap1l2, Aldh1a2, Aplnr, Aqp4, Armcx1, Atp1a1, Atp2a2, Bdh1, Bgn, Bpgm, Ca3, Capg, Casq2, Cavin3, Ccna2, Cd9,
Cdh11, Chrna1, Chrnb1, Clec11a, Cnn2, Cnn3, Col11a1, Col11a2, Col1a1, Col1a2, Col8a1, Col9a1, Copz2, Coq7, Crip1, Csrp1, Ctnnal1, Cxcl12, Cyc1, Cytl1, Dach2, Dapk2, Ddit3, Decr1, Dhrs4,
Dipk1b, Drp2, Dusp14, Ech1, Ecrg4, Ecscr, Emcn, Emilin1, Emp1, Esrrg, F2r, Fam217b, Fam241a, Fkbp10, Fmc1, Frzb, Fscn1, Gask1b, Gatm, Gimap4, Gimap8, Gm5436, Gng11, Golm1, Gpc4,
H19, Hadh, Hcfc1r1, Higd1b, Hmgn3, Hopx, Hoxa11, Hoxd10, Hoxd8, Hoxd9, Hsdl2, Idh2, Ift27, Impa2, Itpr3, Kcnj8, Kdelr3, Khdrbs3, Ldhb, Lrrc52, Lxn, Maged1, Maged2, Matn2, Mcrip2,
Mest, Mpz, Mterf2, Mtfp1, Myh7, Myl2, Myl3, Myl4, Myl9, Myo1b, Myo5c, Myom3, Myoz2, Ncmap, Ndrg1, Ndufb10, Niban2, Nnt, Nrn1, Nrp1, Olfml2b, Olfml3, P2ry2, Palmd, Pcolce,
Pcp4l1, Pdgfrl, Pdlim1, Pdlim4, Perm1, Pitpna, Pla2g12a, Pla2g5, Plekha4, Plin5, Pls3, Mbp, Prx, Pthlh, Ptpn3, Ptx4, Pmp22, Pyurf, Rps24-ps3, S1pr3, Sacm1l, Scx, Sdc1, Sema3b, Sfrp5,
Spp1, Slc12a4, Slc25a20, Slc7a1, Smpdl3b, Smtnl1, Snai3, Sparcl1, Spry2, Svbp, Synpo2l, Tagln, Tceal7, Tcf15, Thbs4, Tm4sf1, Tm6sf1, Tmem126a, Tmem25, Tmem88, Tmsb4x, Tmtc4, Tnfaip3, Tnmd, Tnnc1,
Tnnt1, Tomm40l, Tubb5, Tyw3, Uchl1, Uqcc5, Vamp8, Vit, Vstm4, Zfp52, Zfp703
